Gene set: Yap-Overexpressing Fibroblasts Context Reprogramming GSE131232 2
Species: Mus musculus
Database: Enrichr library RNAseq Automatic GEO Signatures Mouse
Study: GSE131232
Set type: genes differentially expressed between conditions of a GEO RNA-seq study

Up-regulated or higher (250):
Abca1 Abhd2 Ablim1 Abtb2 Acadl Ackr3 Acvr1 Adarb1 Adcy6 Adgrl2 Ago1 Ahnak2 AI314180 Aida Ak3 Akt3 Ammecr1 Ank2 Ankrd6 Ano10 Ano3 Antxr1 Anxa2 Anxa5 App
Arl2bp Armcx2 Armcx4 Asap2 Atp11a B2m Bag2 Baz1a Bcl2 Bin1 Bmi1 Bmp1 Bmpr2 Btg2 Cald1 Capn2 Carhsp1 Ccn1 Ccnd1 Ccnd2 Cd109 Cd24a Cd44 Cd99l2 Cdh2
Cdk6 Cdkn1a Cep170 Chd3 Chst11 Clasp1 Clip3 Col15a1 Col4a1 Col4a2 Commd3 Crim1 Cxadr Dclk1 Dglucy Dock11 Drp2 Dpysl3 Eda2r Eef2k Egr1 Emp1 Ephx1 Evc Evc2
F2r Fam168b Fbn1 Fmnl2 Fos Foxp1 Fstl1 Fyn Gas6 Gli3 Gm28230 Gm9625 Gnaq Gnas Gpr161 Grb10 Gria3 Grip1 Gstm5 H3f3a Hdgfl3 Heg1 Hipk2 Hmgn3 Hs2st1
Hycc1 Ier5 Igf1r Insm1 Iqgap2 Irag2 Itpkb Itpr2 Itpripl2 Jun Kif13a Kif1a Kirrel1 Klhl5 Kmt2e Lama4 Lamb1 Lats2 Lemd1 Lgr6 LHFP Lix1l Lpgat1 Lrig1 Lrp4
Lrrfip1 Fez1 Magi1 Magi2 Map1b Map3k20 Marcks Mast4 Mbnl1 Med14 Megf9 Meis2 Mfap3l Mfsd6 Mgat5 Micu1 Mllt3 Mpdz Pfn2 Msrb3 Mtus1 Mvb12b Mxd4 Mybl1 Myo5a
Nab1 Nbea Ncstn Ndst1 Nfib Nhsl1 Nin Nnt Myc Nova2 Npnt Nsmaf Nt5dc3 Ntn4 P2rx7 Pafah1b2 Parva Pcdhgc3 Pde4d Peli2 Pik3r3 Plagl1 Plce1 Pls3 Plxna2
Podxl Pogk Pou6f1 Ppfibp1 Ppic Prkcg Prnp Prom1 Prps2 Prx Ptgr3 Ptpn14 Ptpn9 Pxdn Qser1 Rassf2 Rbfox2 Rbmx Rgs2 Rhobtb3 Rhoq Rnd3 Rnf144a Ro60 Samd4
Scarb2 Scrn1 Selenoi Sema5b Sema6a Septin6 Serpine2 Sfxn3 Sh3bgrl Sh3kbp1 Sh3pxd2b Slc22a23 Slc7a6 Smarca2 Sort1 Sox11 Srgap2 Ssbp2 Stag2 Stox2 Sulf1 Svil Syne2 Syt14 Tagln
Tcf12 Tek Tenm3 Tenm4 Tet3 Tgm2 Thra Tmbim1 Tmem164 Tmem229b Tmod2 Top2b Trim2 Tspan3 Tub Tulp4 Ube2j1 Uhmk1 Vopp1 Wwtr1 Ypel2 Zfp334 Zfp704 Zmiz1 Zmynd11

Down-regulated or lower (250):
Rpp25, Gm2381, Dcaf4, Gramd1b, GM21293, Ash2l, Dppa4, Lin28a, Cbx7, Bnip3, Ung, Mcf2, Prtg, Fn1, Mreg, Nlrp12, Inpp5d, Galnt6, Gmfg, Chi3l1, Dmtn, Nfatc2ip, Gpa33, Dgke, Tex14,
Tdrd12, Zfp280b, Alyreffm16, Tcf7, Sgk1, Zfp600, Aplp1, Ap1m2, Zfp988, Bcam, Alyreffm14, Fam169a, Alyreffm13, Pgm1, AU018091, Kat6b, Agtrap, Sik1, Triml1, Cblc, Nampt, Eddm13, Arl14epl, Des, Klhl13,
Zfp710, Camk2b, Kpna2, Mtf2, Dsg2, Obox4-ps28, Morc1, Nudt4, Tet1, Rbpj, Tex19.1, Ranbp17, Tdh, Trim6, Atg13, Smad7, Alyreffm5, Slc17a9, Zfp981, Kazn, Pfkp, Stard8, Liph, Ucp2, Adam19,
Zfp997, Tfap2c, Zfp42, Rbm44, Smtnl2, Nlrp4f, Plekha2, Fthl17f, Pecam1, Slc25a20, Six4, Rbpms, Eif2s2, Cdyl2, Sdc4, Fbxo6, Zfp991, Sall4, Prrc1, Gldc, Fblim1, Dlc1, Dusp9, Ooep, Gdf3,
8030474K03Rik, Jade1, Taf7, Atp1b1, Nid2, Usp48, Upp1, Arhgef16, Gabarapl2, Dnmt3b, Gadd45a, Rpl39l, Niban1, Mageb16, Hsf2bp, Esrrb, Zc3hav1, Acsbg3, Fbxo15, Aldoa, Zfp268, Rbpms2, Triml2, Olig1, Susd2,
S100a13, Tfcp2l1, Zfp459, Folr1, Apoe, Fabp3, Hspbap1, Gjb3, Grik3, Dppa2, Aire, Plekhf2, Coil, Pik3cd, Tcea3, Tpd52, Mybl2, Dock6, Rybp, Sirt1, Ttc39b, Fdps, Slc25a13, Fgd1, Map7,
Ubxn10, Gab1, Pim1, Pced1b, Zfp992, Pygl, Vwf, Nphs1, Zfp979, Cpsf4l, Cul4b, Tesk2, Septin1, Ulk1, CAAA01093181.2, Ak4, Rest, Bclaf3, Aldh1l1, Rhox5, Hsp90aa1, Nup62cl, Zfp473, Fam81a, Tbx3,
Pramel31, Tcte2, Tbc1d13, Zfp998, Nr6a1, Bin2, Ncoa3, Wfdc2, Asns, Arih2, Mylpf, Hat1, Pramel16, Gm42927, Manba, Apoc1, Nabp1, Pgap6, Dppa5a, Zfp568, Ly6g6e, Amt, Ube2l6, Zfp980, Fanci,
Epb41l1, Gcnt2, Fmr1nb, BC052040, Pycard, Setx, Spp1, Cacng6, Slc30a2, Alyreffm15, Tcl1, Rnaseh2b, Alyreffm17, Rinl, Dnmt3l, Hspb1, Acacb, Usp28, Rcor2, Epcam, Tes, Gnpda1, Arc, Eng, Vangl1,
Spint2, Msh6, Nodal, GM13225, St14, Stag3, Pramel1, RP24-351P7.8, Pla2g1b, Calcoco2, Palm3, Mkrn1, Fgr, Zbtb32, Zfp985, Zfp57, Zscan4c, Vegfa, Mymx, Tcstv6a, Zscan10, Gm21036, Tmem72, Jak3, Park7
